# ARMCX6

Organism: Homo sapiens
Source: CM4AI KOLF21J CRISPRi Gene Perturbation Atlas, Harmonizome

Up-regulated genes (255):
SGCG, ZNF620, IL10RA, FBLN7, ACRV1, SLC26A1, FADS2, CYP2J2, CARNS1, RRH, GFRA3, LSM10, SIM1, SMKR1, SPAM1, LSG1, PARVA, HSF5, CDKL4, KLRD1, NUP210, CLDN5, TES, ITGBL1, IRX1,
KLF9, CCDC183, CYP4Z1, SGPP2, RBP4, NHLRC3, HAT1, ENPP6, ATP5MC2, S1PR1, BCAN, IDO1, CASK, GPX8, MORN5, POSTN, GTF2A2, B3GNT8, PRDM16, CATSPERD, TMSB4X, GBA1, SCNN1G, ASIC1, DCAF5,
CSPG4, OR2A7, IMPG1, MMD2, APOLTP, SP100, KLC3, KREMEN2, MEIG1, KCNA6, ANKFN1, RAB11FIP1, ILDR2, SPAAR, MINAR2, SH2D7, MFAP5, FOXE3, S1PR5, TMEM82, PECAM1, BUD13, CD160, CEL, PCDHA13,
INHBA, DACT3, TMEM132D, L3MBTL1, NFIC, RGS20, ZNF345, PSMA7, MST1, CFAP97, OTP, VSTM1, LY6L, OR5H2, FAM9B, GRIN3A, SP140L, TNNI1, HLF, PRSS36, TEX46, TEX2, GPR156, REM2, PLA2G7,
MYOZ1, CDH7, ENO2, IFI16, ZCCHC18, C1orf116, OR52E4, MAPK8, FGF18, SRD5A2, OR2AT4, GPR22, OAS3, SRSF7, TMC8, ZNRD2, CIITA, BCAS2, IHO1, NLE1, ASGR2, CRYBB3, MPC1, TLE6, CPLX4,
TTLL1, H3C13, ABHD1, GOLIM4, HTR1F, C5orf58, CAT, H2AZ1, PRR4, POLE4, ABCA13, BAHCC1, HSPA4, PLGLB1, RIMBP2, PEBP1, SHROOM2, ANKRD36, APRT, ANKS3, COA6, CLDN16, BCAS1, CENPL, MTMR11,
GYPB, HEATR9, C20orf96, SMCHD1, PLEKHF2, ARL11, LANCL3, SLC22A3, ADH1A, TM4SF1, CTXND2, C11orf87, HCST, PDE12, B3GALT2, SCART1, HLA-DOB, LRRC59, SYCP3, ABCC3, AIFM2, ANXA1, CYP27B1, MAP3K6, RIN1,
ATF7IP2, CNGB3, CFAP58, CEBPA, CRACDL, MUSTN1, SPOCK2, IL11RA, TMEM271, CST11, SMPDL3A, PTCH1, SEPTIN14, GLRA1, TBC1D10C, ASAH2, FXYD3, IQCJ, KLHDC8A, FANCC, PLEK2, ALAS2, PIWIL2, SPDYE2B, ANKRD30A,
LIPJ, CBX8, LOC107986837, PCDHA9, STPG4, AMPD1, YEATS4, BTBD19, SPATA31G1, CATIP, ALS2CL, PELI3, CD38, SPEF2, CFAP126, CELF6, VTCN1, FGD4, WNK4, GYPE, GOLGA6B, SPMIP10, CFAP206, SALL1, CXCR6,
ST13, ACOX2, DEGS2, EGFL8, MPST, HSD17B7, ANKRD17, HJV, UBQLNL, NOD2, ETNPPL, CEP68, FER1L6, HSP90AA1, GFI1B, CYP3A43, NPY, CABCOCO1, ZBED3, PRICKLE4, EFHC2, SLC6A3, CHCT1, PLB1, KLHL33,
ASCL3, AVPR2, TMPRSS7, CRB3, UTS2B
